Gene list: CPC002 VCAP 6H-betamethasone-10.0
Species: Homo sapiens
Database: Enrichr library LINCS L1000 Chem Pert
Set type: genes differentially expressed after treatment with a drug or compound
Resource: https://clue.io/

Up-regulated or higher (30):
- TGFBR2 (transforming growth factor beta receptor 2)
- LEPR (leptin receptor)
- CLBA1 (clathrin binding box of aftiphilin containing 1)
- REEP4 (receptor accessory protein 4)
- PKLR (pyruvate kinase L/R)
- IGF1R (insulin like growth factor 1 receptor)
- NPAS2 (neuronal PAS domain protein 2)
- DLGAP1 (DLG associated protein 1)
- NPEPL1 (aminopeptidase like 1)
- ASCC3 (activating signal cointegrator 1 complex subunit 3)
- TEAD3 (TEA domain transcription factor 3)
- EXT1 (exostosin glycosyltransferase 1)
- RTN3 (reticulon 3)
- ATP2B1 (ATPase plasma membrane Ca2+ transporting 1)
- PRY (PTPN13 like Y-linked)
- GABBR1 (gamma-aminobutyric acid type B receptor subunit 1)
- CDKN2A (cyclin dependent kinase inhibitor 2A)
- TAF1D (TATA-box binding protein associated factor, RNA polymerase I subunit D)
- NEU2 (neuraminidase 2)
- PPIA (peptidylprolyl isomerase A)
- WSB2 (WD repeat and SOCS box containing 2)
- HTR5A (5-hydroxytryptamine receptor 5A)
- NPHP4 (nephrocystin 4)
- PPFIBP2 (PPFIB scaffold protein 2)
- RPA1 (replication protein A1)
- TBC1D1 (TBC1 domain family member 1)
- WNT7A (Wnt family member 7A)
- XK (X-linked Kx blood group antigen, Kell and VPS13A binding protein)
- PPP1CA (protein phosphatase 1 catalytic subunit alpha)
- NRXN2 (neurexin 2)

Down-regulated or lower (25):
- AKR1C1 (aldo-keto reductase family 1 member C1)
- ALDOA (aldolase, fructose-bisphosphate A)
- ANXA11 (annexin A11)
- ARPC2 (actin related protein 2/3 complex subunit 2)
- ATP2B3 (ATPase plasma membrane Ca2+ transporting 3)
- BABAM2 (BRISC and BRCA1 A complex member 2)
- BNC2 (basonuclin zinc finger protein 2)
- C1orf35 (chromosome 1 open reading frame 35)
- CASP10 (caspase 10)
- CLEC1B (C-type lectin domain family 1 member B)
- COL8A1 (collagen type VIII alpha 1 chain)
- CPN2 (carboxypeptidase N subunit 2)
- DERA (deoxyribose-phosphate aldolase)
- DNAJC12 (DnaJ heat shock protein family (Hsp40) member C12)
- EIF4A1 (eukaryotic translation initiation factor 4A1)
- FEZ2 (fasciculation and elongation protein zeta 2)
- FN1 (fibronectin 1)
- GNA11 (G protein subunit alpha 11)
- JADE2 (jade family PHD finger 2)
- MBNL1 (muscleblind like splicing regulator 1)
- ODR4 (odr-4 GPCR localization factor homolog)
- P4HA2 (prolyl 4-hydroxylase subunit alpha 2)
- QTGAL (queuosine-tRNA galactosyltransferase)
- RETREG2 (reticulophagy regulator family member 2)
- SGCB (sarcoglycan beta)
